# ZBTB20

Organism: Homo sapiens
Source: CM4AI KOLF21J CRISPRi Gene Perturbation Atlas, Harmonizome

Up-regulated genes (234):
AATF, ABCA13, ABCA4, ABCG4, ABHD10, ACKR1, ACKR2, ACOT1, ACRBP, ACSM1, ACTA1, ADGRF5, ADGRG3, AGER, ALDH3B1, ALOX5AP, ANGPT1, ANGPTL3, ANGPTL5, ANKRD2, APEH, AQP1, ATP13A1, ATP5PF, AVPR1B,
B4GALNT2, BCO1, BPIFA2, C1GALT1C1L, C2CD4A, CASP3, CCDC87, CD68, CDCP2, CDH22, CHD5, CHRDL2, CIP2A, CLEC4A, CNN3, COL23A1, COMMD1, COX7A1, CRISP2, CSF1R, CSNK2A3, CTAGE15, CTAGE9, CWC15, CYP3A4,
CYSRT1, DCBLD2, DCST1, DDRGK1, DEXI, DHX29, DLK1, DMTN, DNAAF6, DNASE1L2, DND1, DPM3, DRC5, EDN1, EIF4A1, ELMOD1, EPGN, EPHA8, ERFE, EVA1B, F11, FABP12, FAM209A, FAU, FGF10,
FGF23, FIGLA, FOLR3, FSHR, FXYD3, G3BP1, GATB, GCNT4, GDF6, GIP, GJB1, GJB3, GLIPR1L2, GOLGA7B, GPR12, GPR20, GPR6, GRAP2, GREP1, GSC2, GSPT1, GTPBP8, H3C8, HGF, HOXA9,
HSPA5, IFI27, IFNE, IGF2, IHO1, IK, IL1RN, IL5, IMP4, INSM1, IQSEC1, IRAG2, IYD, KCNS1, KLB, KLHL31, KRT79, KRTAP5-6, LAMP3, LETM2, LTBP2, LY86, LYAR, MAN2B1, MARCHF1,
MILR1, MISP, MUC13, MYADM, MYH15, MYOZ2, NEDD1, NEU4, NKX3-1, NLRC4, NLRP1, NOTUM, NPAP1, NPC2, NR0B1, NR2E1, OASL, OR2A1, OR2D2, OR51I2, OR52P1, PAGE4, PCDHB3, PFN4, PIRT,
PITX1, PIWIL3, PLA2G1B, PLA2G2C, PLCL1, PLEK2, PLN, PLVAP, POTEF, PPP1R27, PRDM7, PRG3, PROZ, PSMA8, PTPRC, PTPRQ, RABGGTB, RAET1E, RALGAPB, RBBP8NL, RHOT1, RIBC1, RNASE1, RNF157, ROBO4,
RPL13, RSPO3, SCP2, SEMG1, SENP3, SERPINB6, SERTM2, SHD, SLA2, SLC35G1, SLC6A1, SLFN12L, SMIM31, SORD, SOX21, SP6, STING1, STOML1, TAS2R43, TAS2R46, TAS2R9, TBC1D3I, TBX20, TECRL, TGOLN2,
THRSP, THSD8, TIMM17A, TKTL2, TMEM185B, TMEM270, TMEM52B, TMEM89, TMPRSS12, TMPRSS6, TMPRSS7, TNR, TOPAZ1, TPPP3, TRAF3IP3, TRIM7, TRMT1L, TSPAN19, TSPAN8, TTC29, TUBA4B, TWIST1, TXNL4A, UBE2D3, UGT2A1,
UNC93A, WFDC1, WFDC8, WNT8B, XPNPEP2, ZFAND2B, ZNF596, ZNF703, ZNF761
